24hr phenacetin
Rattus norvegicus, Enrichr library TG GATES 2020

Set type: genes differentially expressed in rat or human cells and tissues after a compound
Resource: https://toxico.nibiohn.go.jp/english/

Genes (2384):
Aadac, Aagab, Aars1, Aatf, Abca1, Abca8a, Abcb1a, Abcb6, Abcb9, Abcc3, Abcc4, Abcc6, Abcc8, Abce1, Abcf2, Abcf3, Abcg1, Abcg2, Abcg5, Abhd1, Abhd11, Abhd13, Abhd15, Abhd2, Abhd4,
Abhd5, Abl2, Ablim1, Ablim3, Abt1, Abtb3, Acaca, Acacb, Acad11, Acadvl, Acat1, Acat2, Acbd6, Acer2, Ackr3, Ackr4, Acly, Acmsd, Aco1, Aco2, Acot12, Acot2, Acot4, Acp3, Acp5,
Acsl1, Acsl3, Acsl4, Acsl5, Acsm2, Acss2, Actc1, Actr1a, Actr6, Actr8, Acyp1, Acyp2, Adamts7, Adamts9, Adarb1, Adcy10, Adcy5, Adgrf5, Adgrv1, Adipor2, Adpgk, Adprm, Adprs, Adrm1, Aen,
Afap1l2, Aff4, Afg2a, Afg2b, Afg3l2, Afp, Aftph, Agfg1, Ago2, Agpat3, Agtr1a, Ahctf1, Ahcyl1, Ahsa1, Ahsp, Aig1, Aimp1, Aimp2, AK3L2-PS, Ak4, Ak6, Akap1, Akap11, Akap8, Akirin1,
Akirin2, Akr1c1, Akr1c14, Akr1c3, Akr1c3l1, Akr7a3, Akt1s1, Alas1, Aldh1a1, Aldh1a7, Aldh1b1, Aldh1l1, Aldh4a1, Aldh5a1, Aldoa, ALDR5, Alg1, Alg10, Alg11, Alg12, Alkbh1, Als2cl, AMD2, Amigo1, Amz2,
Anapc16, Angel2, Angptl2, Ankrd17, Ankrd24, Ankrd28, Ankrd37, Ankrd49, Anks4b, Ano7, Anp32a, Anp32b, Anpep, Anxa1, Anxa2, Anxa3, Anxa5, Anxa7, Ap1g1, Ap1s2, Ap1s3, Apbb3, Apex1, Api5, Aplnr,
Apmap, Apobec1, Apol7a, Aqp8, Arfgap3, Arfgef2, Arfip1, Por, Arhgap11a, Arhgap21, Arhgap26, Arhgap30, Arhgap6, Arhgef19, Arhgef28, Arhgef37, Arid4b, Arih1, Arih2, Arl14ep, Arl6ip1, Arl6ip4, Armc1, Armc9, Arpc5l,
Arpp19, Arrdc2, Asf1a, Asl, Asns, Aspa, Aspm, Asxl2, Atad2, Atad3a, Atf1, Atf4, Atf5, Atf6, Atg101, Atg12, Atg16l1, Atg2a, Atg5, Atl2, Atl3, Atosa, Atp1b1, Atp2b2, Atp5if1,
Atp6v1b2, Atp6v1g1, Atp6v1h, Atp8b2, Atpsckmt, Atr, Atrn, Atrx, Atxn3, Atxn7l1, Aurka, Aurkb, Aven, Avpr1a, Axin1, Axl, Azin2, B2m, B3gnt2, B4galt2, Bag2, Bag3, Bag5, Bahd1, Baz1a,
Bbox1, Bbs12, Bbs5, Bcar3, Bcas3, Bcat2, Bckdha, Bckdk, Bcl11b, BCL2A1A, Bcl2l11, Bcl6, Bcl6b, Bcl7b, Bclaf1, Bco1, Bcs1l, Bdh1, Bdh2, Bend3, Bet1l, Bex3, Bfar, Bhmt2, Birc5,
Blm, Bloc1s4, Bltp3a, Blvra, Bmf, Bmp4, Bnip3, Bnip3l, Bop1, Borcs8, Brca1, Brf2, Brix1, Bsdc1, Btaf1, Btg3, Bub1, Bub1b, Bud23, Bysl, Bzw2, C10h17orf58, C10h5orf15, C11h21orf91, C12h12orf43,
C18h18orf54, C1h19orf48, C1qa, C1qbp, C1qtnf1, C1rl, C1S1, C20h6orf136, C2cd5, C2h5orf22, C4h2orf81, C5h1orf174, C5h1orf210, C7h8orf82, C8a, C8h11orf52, C8h11orf65, C9h2orf69, Ca14, Ca2, Ca3, Cabcoco1, Cacna1f, Cacnb2, Calr,
Camlg, Camsap2, Capg, Caprin1, Carhsp1, Cars1, Cars2, Casp6, Castor2, Cav2, Cavin3, Cbll1, Cc2d1b, Cc2d2a, Ccdc117, Ccdc127, Ccdc137, Ccdc174, Ccdc47, Ccdc51, Ccdc80, Ccdc86, Ccdc91, Ccl6, Ccl9,
Ccna2, Ccnb1, Ccnb2, Ccnf, Ccng2, Ccnh, Ccnyl1, Ccsap, Cct2, Cct4, Cct5, Cct6a, Cct7, Cd164, Cd22, Cd47, Cd81, Cd82, Cd83, Cdc20, Cdc27, Cdc37l1, Cdc40, Cdc45, Cdc50b,
Cdca2, Cdca3, Cdca5l1, Cdca8, Cdk12, Cdk14, Cdk7, Cdk9, Cdkl5, Cdkn2aip, Cdkn2c, Cdkn2d, Cdkn3, Cebpg, Cebpz, Cela1, Cemip, Cenpf, Cenpk, Cenpn, Cenpq, Cenpt, Cenpw, Cep63, Cep76,
Cers6, Cfhr4, CGCT, Cggbp1, Cgn, Cgrrf1, Chac2, Chchd10, Chchd6, Chd1, Chd1l, Chek1, Ckb, Chm, Chmp1b, Chmp4c, Chordc1, Chpf2, Chpt1, Chuk, Ciao1, Ciapin1, Cimap1b, Cinp, Cipc,
Cirbp, Cited2, Cklf, Cks2, Clcn3, Clcn5, Clcn6, Cldn10, Cldn3, Cldnd1, Clec2d2l2, Clec4a2, Clec9a, Clic1, Clint1, Clip2, Clns1a, Clock, Clpb, Clpp, Cltb, Clybl, Cmas, Cmtm6, Cmya5,
Cnksr3, Coa4, Coa5, Coa7, Coasy, Cog2, Cog3, Cog8, Col18a1, Col1a2, Col5a1, Col5a2, Col6a3, Col8a1, Comtd1, Cops3, Cops5, Coq10a, Coq2, Coq7, Coq8a, Coro1c, Cotl1, Cox19, Cpsf1,
Cpsf2, Cpsf6, Cpt1a, Cpt2, Crat, Crcp, Creb3, Creb3l3, Creg1, Creld1, Creld2, Crem, Crip1, CRXOS, Crybg2, Cryl1, Csad, Csnk1g3, Csnk2a2, Csrp1, Cstf3, Ctdp1, Ctdsp2, Cth, Ctps1,
Ctr9, Ctsc, Ctsd, Ctu2, Cul1, Cutal, Cutc, Cwc22, Cwc27, Cxcl12, Cxcl13, Cxcr3, Cxxc1, Cyfip2, Cyp17a1, Cyp1a1, Cyp1a2, Cyp26b1, Cyp2a1, Cyp2b3, Cyp2c22, Cyp2j10, Cyp2j3, Cyp2j4, Cyp2t1,
Cyp3a23-3a1, Cyp3a9, Cyp4a1, Cyp4a3, Cyp4f1, Cyp4f4, Cyp4f6, Cyp51, Cyp8b1, Daam1, Dab2, Dact2, Dapk1, Dapk2, Dbi, Dcaf6, Dcaf8, Dcn, Dctpp1, Dcun1d2, Dcun1d4, Dcun1d5, Ddah1, Ddb2, Ddc,
Ddhd1, Ddit4, Ddx10, Ddx18, Ddx19b, Ddx20, Ddx21, Ddx27, Ddx28, Ddx31, Ddx3x, Ddx3x-ps1, Ddx46, Ddx49, Ddx5, Ddx51, Ddx52, Ddx54, Ddx56, Decr1, Dedd2, Degs1, Dennd1b, Dennd2a, Dennd2d,
Dennd4b, Dennd4c, Depdc1, Depdc7, Desi2, Dgcr8, Dhcr7, Dhdds, Dhtkd1, Dhx30, Dhx58, Dicer1, Dido1, Dimt1, Dixdc1, Dkc1, Dlgap1, Dlgap5, Dmtn, Dnaaf5, Dnaja2, Dnaja3, Dnajb1, Dnajb12, Dnajb2,
Dnajb4, Dnajb9, Dnajc11, Dnajc12, Dnajc2, Dnajc30, Dnajc9, Dnm1l, Dock10, Dock6, Dock9, Dph3, Dpp8, Dpy19l3, Dpysl2, Drgx, Dtd1, Dtwd1, Dtx4, Dtymk, Duoxa1, Dus4l, Dut, Dync1h1, Dynlt3,
E2f5, E2f6, Eaf1, Eapp, Ebag9, Ebna1bp2, Ech1, Eci1, Ecpas, Ect2, Edil3, Edrf1, Eef1akmt2, Eef1d, Eef1e1, Eef2k, Eeig2, Eepd1, Egr1, Ehmt1, Eid2, Eif1a, Eif1ax, Eif2b1, Eif2b3,
Eif2b4, Eif2b5, Eif2s1, Eif2s2, Eif3a, Eif3b, Eif3c, Eif3g, EIF3J1, Eif3m, Eif4b, Eif4e2, Eif4ebp1, Eif4ebp2, Eif4ebp3, Eif4h, Eif6, Elac2, Elapor1, Elmo3, Elovl5, Elovl6, Elp6, Emc6, Emc8,
Emp1, Enc1, Enpp3, Entpd5, Epb41, Epg5, Ephx1, Eprs1, Eps15, Ercc6, Ermp1, Erp29, Erp44, Esco2, Esf1, Espl1, Esr1, Esrrg, Etf1, Etfrf1, Ethe1, Etnk1, Ets2, Exoc5, Exosc1,
Exosc5, Exosc7, Extl1, Ezh2, Ezr, Faap20, Fabp3, Fabp5, Fabp7, Fads1, Fads2, Faf1, Faf2, Fam114a1, Fam120c, Fam135a, Fam13c, Fam149a, Fam174c, Fam204a, Fam216a, Fam32a, Fam3a, Fam89a, Fam8a1,
Fam91a1, Fam98a, Fancd2, Farsa, Farsb, Fasn, Fastkd2, Fastkd5, Faxdc2, Fbxl5, Fbxo21, Fbxo30, Fbxo38, Fbxo4, Fbxo5, Fcer1g, Fcgr1a, Fcgr3a, Fchsd2, Fdft1, Fdps, Fdx2, Fem1c, Fer1l5, Fev,
Fgf21, Fgfr1op2, Fgfr2, Fgr, Fhip2a, Fhl2, Filip1l, Fip1l1, Fitm2, Flna, Flvcr2, Flywch1, Fmo1, Fmo2, Fmo4, Fmo5, Fndc3b, Fndc4, Folr2, Foxk2, Foxm1, Foxn2, Foxn3, Foxp1, Fpgt,
Fra10ac1, Frk, Frs2, Fsaf1, Fstl1, Ftsj3, Fubp1, Fundc2, Fxr1, Fyttd1, Fzr1, Gaa, Gabarapl1, Gadd45a, Gadd45b, Gale, Galnt11, Galt, Gapvd1, Gar1, Gars1, Gart, Gas5, Gas6, Gask1b,
Gbe1, Gbp7, Gcgr, Gch1, Gck, Gckr, Gclc, Gclm, Gcnt2, Gdap2, Gde1, Gdf11, Gemin4, Gemin6, Gfra3, Gga2, Ggcx, Ghitm, Ghrl, Gin1, Gins4, Gldc, Glipr1, Glrx2, Glyat,
Glyatl2, Glyctk, GM20498, Gm2a, GM4961, GM50478, Gmfb, Gmps, Gnai3, Gngt2, Gnl2, Gnl3, Gnptg, Golga5, Golm1, Gopc, Gosr1, Gpalpp1, Gpat4, Gpatch11, Gpatch4, Gpd1l, Gpld1, Gpn2, Gpr107,
Gpr108, Gpr146, Gpr180, Gpr68, Gprc5c, Gpsm2, Gpt, Gpt2, Gpx2, Gramd2b, Greb1l, Grpel1, Grpel2, Grwd1, Gsr, Gss, Gsta3, Gsta4, Gstm4, Gstm7, Gstp1, Gstp3, Gstt3, Gtf2b, Gtf2f2,
Gtf2h1, Gtf3a, Gtf3c4, Gtpbp10, Gtpbp4, Gtse1, Gucy1b2, Gulo, H1f0, H2ax, H2bc21, H6pd, Hacd2, Hacl1, Hadha, Hadhb, Hamp, Hao1, Hao2, Harbi1, Haus4, Hcfc2, Hck, Hdgf, Heatr1,
Heatr3, Hebp1, Hectd1, Hectd2, Helz2, Herpud1, Hes6, Hexim1, Hgd, Hgh1, Hgs, Hgsnat, Hhex, Hibch, Hic1, Hirip3, Hlcs, Hltf, Hmgcr, Hmgcs1, Hmgn2, Hmmr, Hmox1, Hnf4a, Hnrnpa2b1,
Hnrnpa3, Hnrnpf, Hnrnpll, Hnrnpr, Hnrnpu, Hoga1, Homer2, Hpgds, Hprt1, Hscb, Hsd11b2, Hsd17b2, Hsd17b7, Hsdl2, Hsf1, Hsf2, Hsp90ab1, Hspb8, Hsph1, Htatip2, Htra1, Huwe1, Hycc2, Hykk, Hyls1,
Hyou1, Iars1, Iars2, Id1, Id2, Id4, Ide, Ier3, Ifi27l2a, Ifit2, Ifnar1, Ifrd1, Ifrd2, Ift54, Ift57, Ift74, Igf2bp3, Igfals, Igfbp1, Igll2, Igsf1, Igsf11, Igtp, Ikbkb, Ikzf5,
Il13ra2, Il15, Il18, Il18bp, Il1r1, Il33, Il6st, Ilf2, Immt, Imp3, Impact, Impdh2, Incenp, Ing3, Inhba, Inhbc, Ino80, Ino80c, Inpp4a, Inpp5k, Insig1, Insig2, Ipmk, Ipo11, Ipo13,
Ipo4, Ipo5, Ipo7, Ipp, Iqgap3, Irak1, Ireb2, Irf6, Irs2, Irs3, Isg15, Islr, Isyna1, Itga6, Itgal, Itgb1bp1, Itgb2, Itgb3bp, Itgb5, Itsn2, Iws1, Iyd, Jagn1, Jam2, Jcad,
Jchain, Jmjd6, Josd1, Josd2, Jup, Kansl2, Kat14, Katna1, Kcmf1, Rerg, Kctd20, Kctd5, Kctd6, Kctd9, Kdelr3, Kdm5a, Kdm5c, Kdm8, Keap1, Khdc4, Khnyn, Kiaa0040, Kiaa0232, Kif11, Kif16b,
Kif18b, Kif20a, Kif20b, Kif21a, Kif22, Kif23, Kif26b, Kif5b, Kifc1, Klc1, Klf15, Klf2, Klhdc2, Klhl21, Klhl22, Klhl33, Klrg1, Knstrn, Kntc1, Kplce, Kpna4, Krr1, Krt19, Kti12, Kxd1,
Kyat1, Kynu, L3mbtl2, Lamp2, Lamtor3, Lancl1, Lap3, Larp1, Las1l, Lclat1, Lcmt1, Lcmt2, Lcp1, Ldaf1, Cdk1, Ldhd, Lgals1, Lgals2, Lgals3bp, Lgals8, Lgals9, Lgsn, Lhfpl2, Lima1, Limd2,
Limk2, Lims2, Lin54, Lin7c, Lipc, Llph, Lmbr1, Lmna, Lmnb1, Lmo4, Lnpk, LOC100361067, LOC100909675, LOC100910237, LOC100910973, LOC100911506, LOC100911627, LOC100911806, LOC100912031, LOC100912041, LOC100912167, LOC100912449, LOC100912602, LOC102546784, LOC102549726,
LOC102550246, LOC102550606, LOC102550824, LOC102552343, LOC102552369, LOC102553917, LOC102554026, LOC102556004, LOC102556249, LOC120093628, LOC134484068, LOC501038, LOC684841, Loxl2, Lpar6, Lpcat3, Lpl, Lrat, Lratd2, Lrp2, Lrp5, Lrpprc, Lrrc40, Lrrc47, Lrrfip2,
Lsg1, Lsm10, Lsr, Ltbp4, Ltbr, Ltc4s, Ltn1, Ltv1, Luc7l1, Luc7l3, Ly86, Lyar, Lypla1, Lyrm2, Lysmd2, Lzts3, Mab21l3, Macir, Maco1, Mad2l1, Mad2l1bp, Mafb, Maff, Mafg, Mafk,
Mak16, Malsu1, Manba, Maob, Map2k6, Map3k12, Map7, Mapk14, Mapk1, Mapk6, Mapk8, Mapre3, Marcks, Mars1, Mat2a, Mbd3l1, Mbnl2, Mbtps2, Mcf2l, MCHM2, Mcl1, Mcm10, Mcm4, Mcm5, Mcm6,
Mcrip2, Mcts2, Mdm2, Mdm4, Mdn1, Mdp1, Me1, Mecr, Med15, Med21, Med7, Mef2d, Meox2, Metap1, Mettl13, Mettl16, Mettl22, MFAP1B, Mfsd11, Mgat4b, Mgst2, Micu3, Mid1ip1, Mims2, Mindy3,
Mios, Mis18a, Mix23, Mki67, Mknk2, Mlc1, Mllt1, Mlxipl, Mmachc, Mmd2, Mmp15, Mms22l, Mogs, Mospd3, Mpc1, Mpeg1, Mpg, Mphosph10, Mphosph8, Mpst, Mpzl2, Mreg, Mri1, Mrm2, Mrm3,
Mrpl24, Mrpl38, Mrpl47, Mrpl49, Mrpl50, Mrpl55, Mrpl57, Mrpl9, Mrps18b, Mrps2, Mrps34, Mrrf, Mrto4, Msmo1, Msn, E2f2, Mt2, Mtch2, Mtdh, MTERF1A, Mterf2, Mterf3, Mtfr1, Mtg1, Mthfr,
Mthfs, Mtif2, Mtmr2, Mtmr6, Mtmr7, Mtpap, Mtrf1, Mtrf1l, Mturn, Mvd, Mvk, Myadm, Mybbp1a, Myc, Myh10, Myl9, N4bp2l1, Naa10, Naa15, Naa16, Naa25, Naa30, Nab1, Nadk2, Nae1,
Nampt, Nanp, Nap1l1, Narf, Nars1, Nasp, Nat10, Nat8, Nbn, Ncapg2, Ncaph, Ncbp1, Ncdn, Nceh1, Nckap1, Ncoa5, Ndc1, Ndrg2, Ndst1, Ndufaf4, Nectin2, Cdk8, Neurl1, Nfib, Nfkbia,
Nfkbib, Nfkbiz, Nfrkb, Ngb, Nid2, Nif3l1, Nifk, Nim1k, Nip7, Nipsnap3b, Nkiras1, Nle1, Nmd3, Nmrk1, Nmt1, Nob1, Noc2l, Noc4l, Nol11, Nol12, Nol3, Nol8, Nol9, Nolc1, Nomo1,
Nop14, Nop16, Nop2, Nop56, Nop58, Nop9, Nopchap1, Npas2, Slc66a1, Nploc4, Nprl2, Nqo1, Nqo2, Nr1d2, Nr1h2, Nr1h3, Nr1i3, Nr2c1, Nr2c2ap, Nr3c1, Nrbp2, Nrep, Nrg1, Nsa2, Nsdhl,
Nsf, Nsfl1c, Nsmce1, Nsmce3, Nsun2, Nsun4, Nsun5, Nt5c3b, Nt5e, Ntmt1, Nucb2, Nucleolin, Nudcd1, Nudt12, Nudt6, Nuf2, Nufip1, Nufip2, Nup153, Nup35, Nup58, Nup85, Nup93, Nupr1, Nus1,
Nusap1, Nxt1, Oaf, Oasl2, Ociad2, Olr59, Orc3, Orc4, Orc5, Orm1, Osbp, Osgin1, Osgin2, Otc, Otub2, Otud1, Otud4, Otud6b, P2rx5, P2rx7, Pa2g4, Pabpc1, Pabpc1l2a, Pabpc4, Pabpn1,
Pafah1b1, Pafah1b2, Pafah1b3, Paip2b, Pak1ip1, Palmd, Pam16, Papola, Paqr7, Paqr8, Pard3, Pard6b, Parn, Parp1, Parp14, Parp9, Parpbp, Patj, Paxip1, Pbk, Pbrm1, Pcbp2, Pcgf5, Pcgf6, Pck2,
Pclaf, Pcsk6, Pcsk9, Pctp, Pdcd11, Pdcd2l, Pde4b, Pde4dip, Pdf, Pdgfrb, Pdia5, Pdia6, Pdk2, Pdlim1, Pdp2, Pdpk1, Pdrg1, Pds5b, Pdzph1, Pea15, Pelo, Per2, Pes1, Pex19, Pex7,
Pfdn2, Pfdn4, Pfkfb1, Pgam5, Pgcka1, Pggt1b, Pgpep1, Pgrmc2, Pgs1, Phax, Phf20, Phf20l1, Phf6, Phf7, Phgdh, Phldb2, Phrf1, Phtf1, Pi4k2b, Pi4ka, Pias2, Pigp, Pigy, Pik3cb, Pim3,
Pinx1, Pip4p2, Pisd, Pitpnb, Pitrm1, Pklr, Pkn1, Pkn2, Pla2g12a, Pla2g4a, Plaa, Plaat3, Pld1, Pld4, Plekha1, Plekha3, Plekhb1, Plgrkt, Plk1, Plk2, Plpp2, Pls1, Plvap, Plxna2, Pmepa1,
Pmm1, Pmvk, Pnisr, Pnkd, Pnn, Pno1, Pnpla3, Pnpla8, Pola2, Polb, Pole, Pole4, Polr1a, Polr1b, Polr1c, Polr1d, Polr1e, Polr1f, Polr2c, Polr2d, Polr2e, Polr3a, Polr3c, Polr3d, Polr3e,
Polr3f, Polr3g, Pom121, Pon3, Pop5, Popdc2, Ppa2, Ppan, Pparg, Ppat, Ppcs, Ppdpf, Ppfibp2, Ppia, Ppil4, Ppm1g, Ppm1k, Ppm1l, Ppox, Ppp1r10, Ppp1r12a, Ppp1r14a, Ppp1r2, Ppp1r3b, Ppp2cb,
Ppp2r1b, Ppp2r2d, Ppp3ca, Ppp3r1, Ppp4r2, Ppp4r3a, Ppp4r3b, Pprc1, Ppwd1, Praf2, Prc1, Prcp, Prdx6-ps2, Preb, Prelid3b, Prepl, Prex1, Prim1, Prim2, Prkaa1, Prkaca, Prkcb, Prmt2ip, Prmt3, Prmt5,
Prmt7, Prorp, Prpf3, Prpf38b, Prpf40a, Prpf4b, Prps1, Prtg, Prxl2a, Psat1, Psma1, Psma2, Psma4, Psma5, Psma6, Psma7, Psmb2, Psmb3, Psmb4, Psmb8, Psmb9, Psmc1, Psmc2, Psmc3, Psmc4,
Psmc5, Psmc6, Psmd1, Psmd11, Psmd12, Psmd13, Psmd14, Psmd2, Psmd3, Psmd4, Psmd5, Psmd6, Psmd7, Psme4, Psmg2, Psmg3, Psph, Pten, Tep1, Ptgr1, Ptgr3, Ptgs1, Ptpn11, Ptpn2, Ptpn21, Ptprc,
Ptprd, Ptprf, Ptrh2, Pttg1, Pus1, Pus3, Pvr, Pwp2, Pxdn, Pycard, Pygl, Qng1, Qtrt1, R3hdm2, Rab10, Rab11fip3, Rab20, Rab21, Rab30, Rab32, Rab34, Rab38, Rab3gap1, Rab40b, Rab5a,
Rab5if, Rab6a, Rab7a, Rabggtb, Rac2, Racgap1, Rad17, Rad23a, Rad23b, Rad51b, Rae1, Raf1, Rai14, Ralgapa1, Ranbp2, Rangap1, Rangrf, Rap2c, Rapgef1, Rapgef4, Rarb, Rarres1, Rars1, Rasgef1b, Rassf6,
Rb1, Rbfa, Rbfox2, Rbis, Rbl1, Rbm17, Rbm18, Rbm19, Rbm25, Rbm28, Rbm34, Rbm39, Rbm5, Rbms2, Rbp1, Rbsn, Rc3h2, Rcan1, Rcbtb2, Rcc2, Rchy1, Rdh11, Reep4, Reep6, Reps1,
Reps2, Retreg1, Rex1bd, Rexo2, Rfc2, Rfc4, Rffl, Rfxap, RGD1559600, Rhbdd1, Rhobtb1, Rif1, Rig1, Rimkla, Riok1, Riok2, Riok3, Riox1, Riox2, Ripply1, Rmp24, Rnaseh2a, Rnaseh2b, Rnf103, Rnf111,
Rnf113a2, Rnf114, Rnf115, Rnf125, Rnf126, Rnf138, Rnf141, Rnf144a, Rnf149, Rnf151, Rnf20, Rnf217, Rnf25, Rnf4, Rnf44, Rnls, Rnmt, Rnps1, Rock1, Rock2, Rogdi, Rpa1, Rpa3, Rpain, Rpap2,
Rpf2, Rpl7l1, Rpp38, Rpp40, Rprm, Rps6kb1, Rraga, Rrm1, Rrp1, Rrp12, Rrp15, Rrp1b, Rrp7a, Rrp8, Rrs1, Rsl24d1, Rsrp1, RT1-Ba, RT1-S3, Rtcb, Rtel1, Ruvbl2, Rwdd4, Rxylt1, RYK-PS1,
S100a10, S100a11, S1pr1, S1pr2, Sack1d, Sacs, Sall1, Samd4b, Samd8, Sap30l, Sapcd2, Sars1, Sash1, Sass6, Saxo6, Saysd1, Sbno1, Sbno2, Sc5d, Scaf11, Scaf8, Scamp1, Scamp4, Scarb2, Scd,
Sclt1, Scrn1, Scrn3, Scyl2, Sdad1, Sdc1, Sdf2l1, Sdhaf3, Sdr42e1, Sds, Sec14l1, Sec24b, Sec61b, Sectm1b, Selenbp1, Selenos, Sema4a, Sema4g, Senp2, Senp3, Serbp1, Serpina3m, Serpina6, Serpinb1a, Serpinb9,
Serpine2, Serpinh1, Sesn1, Sesn2, Setd2, Setd4, Sez6, Sf1, Sf3b3, Sfpq, Sfxn1, Sgcb, Sgf29, Sgk1, Sgms1, Sgo1, Sh2d4a, Shank2, Shcbp1, Shprh, Shq1, Siae, Sik2, Simc1, Siral2,
Sirt4, Siva1, Ska1, Slc10a2, Slc12a2, Slc13a2, Slc13a4, Slc16a12, Slc16a6, Slc16a7, Slc17a3, Slc18b1, Slc19a2, Slc1a4, Slc20a1, Slc22a30, Slc22a5, Slc22a7, Slc22a8, Slc25a17, Slc25a20, Slc25a23, Slc25a28, Slc25a33, Slc25a37,
Slc25a46, Slc25a48, Slc26a1, Slc26a8, Slc27a5, Slc28a2, Slc29a1, Slc29a3, Slc2a1, Slc30a1, Slc30a9, Slc33a2, Slc34a2, Slc35d2, Slc35e3, Slc38a2, Slc39a10, Slc39a6, Slc39a8, Slc3a2, Ca1, Slc43a1, Slc44a1, Slc44a4, Slc45a3,
Slc48a1, Slc4a2, Slc4a4, Slc4a7, Slc60a2a, Slc61a1, Slc6a12, Slc6a13, Slc6a6, Slc6a9, Slc7a1, Slc7a11, Slc7a5, Slc7a8, Slc8a1, Slc9a9, Slco1a4, Slco1a6, Slco2a1, Slfn3, Slk, Slpi, Sltm, Smad4, Smad5,
Smagp, Smc2, Smc4, Smg5, Smim1, Smim22, Smim26, Smlr1, Smn1, Smoc1, Smpd3, Smpdl3a, Smtn, Smyd4, Smyd5, Snap29, Snapc3, Snapc5, Snrnp48, Snrpb, Snrpb2, Snrpd1, Snx10, Snx15, Snx18,
Snx2, Socs5, Sod3, Son, Sorbs3, Sord, Sorl1, Sowahb, Sox4, Sox7, Spag5, Spast, Spata13, Spc24, Spc25, Spdl1, Spmip11, Spon2, Sppl2a, Spryd7, Spsb1, Spsb4, Sptan1, Sptssa, Sqstm1,
Srd5a1, Srfbp1, Srgn, Srpk1, Srpk2, Srrm2, Srsf1, Srsf10, Srsf2, Srsf4, Srsf6, Srxn1, Ss18, Ssx2ip, St3gal1, St3gal3, St7l, St8sia3, Stac3, Stard5, Stat3, Stbd1, Steap3, Stil, Stip1,
Stk24, Stk40, Stt3a, Stx12, Stxbp5, Sub1, Sulf2, Sult1c2a, Sult1c3, Dst, Sult2a6, Sult2b1, Suox, SUPT6, Surf6, Swsap1, Syncrip, Tacc2, Tacc3, Tada2b, Taf1d, Taf4b, Tagln, Tagln2, Tango2,
Tank, Tap2, Tardbp, Tars3, Tasor2, Tasp1, Tatdn2, Tbc1d15, Tbc1d31, Tbc1d8, Tbc1d9, Tbce, Tbcel, Tbk1, Tbl1x, Tbl3, Tbrg4, Tbx3, Tcea3, Tcerg1, Tcf12, Tcf19, Tcn2, Tcp1, Tdg,
Tdrd3, Tead1, Tef, Tefm, Tent4a, Tent4b, Tent5a, Terf2ip, Tex10, Tfam, Tfap4, Tfb1m, Tfb2m, Tfe3, Tgfbi, Tgm2, Thap11, Thap7, Them4, Them5, Them7, Thg1l, Thnsl1, Thnsl2, Thoc1,
Thoc7, Thop1, Thrsp, Thumpd3, Cd7, Tial1, Tifab, Timcc, Timeless, Timm10b, Timm17a, Timm29, Timm8a1, Timm9, Tjp3, Tk1, Tlcd3a, Tlcd4, Tle3, Tm2d3, Tm7sf2, Tma16, Tmcc1, Tmed3, Tmem106b,
Tmem11, Tmem120a, Tmem131, Tmem140, Tmem144, Tmem147, Tmem14c, TMEM167, Tmem185b, Tmem252, Tmem259, Tmem39a, Tmem41a, Tmem62, Tmem64, Tmem69, Tmsb4x, Tmx4, Tnfaip8, Tnfrsf12a, Tnfrsf1a, Tnfrsf9, Tnfsf13, Tnpo1, Tnpo2,
Tnrc6a, Tom1l1, Tom1l2, Tom1l3, Tomm20, Tomm5, Tomm70, Top1, Top2a, Topbp1, Tor1b, Tp53rkb, Tpd52l2, Tpm2, Tpm3, Tppp, Tppp3, Tpr, Tpst1, Traf3, Trappc10, Trappc13, Trib3, Trim24, Trim26,
Trim27, TRIM30E-PS1, TRIM34B, Trim36, Trim37, Trim5, Trim59, Trit1, Trmt1, Trmt10c, Trmt2a, Trmt6, Trmt61a, Trub1, Tsc22d1, Tsc22d2, Tsc22d3, Tsen15, Tsen2, Tsen54, Tsku, Tsnax, Tspan6, Tsr1, Tstd3,
Ttc1, Ttc19, Ttc27, Ttc3, Ttc39b, Ttc4, Ttc8, Ttk, Ttpal, Tuba4a, Tubb5, Tubb6, Tut1, Twf1, Txlna, Txlng, Txnl1, Txnrd1, Tyms, Tyrobp, Tysnd1, Tyw3, U2af1, U2af1l4, U2surp,
Uba2, Uba3, Uba7, Ubd, Ube2b, Ube2c, Ube2f, Ube2g2, Ube2j1, Ube2j2, Ube2k, Ube2l6, Ube2o, Ube2q2, Ube2t, Ube2v2, Ube2z, Ube3a, Ube3al1, Ube4a, Ube4b, Ubl3, Ubqln1, Ubqln2, Ubqln4,
Ubr3, Ubr4, Ubxn1, Ubxn2a, Ubxn4, Uchl3, Ufd1, Ufl1, Ugdh, Ugt2b1, Ugt2b34l1, Ugt2b7, Umps, Unkl, Upb1, Upf3b, Urb1, Use1, Usp10, Usp14, Usp15, Usp3, Usp33, Usp34, Usp38,
Usp39, Usp47, Usp7, Usp9x, Uspl1, Utp11, Utp14a, Utp15, Utp20, Utp25, Utp3, Utp4, Utp6, Vcf2, Vcp, Vcpip1, Vegfb, Vegfc, Veph1, Vezt, Vim, Vipas39, Vkorc1, Vnn1, Vopp1,
Vps18, Vps26a, Vps26b, Vps26c, Vps37a, Vsig10, Vti1a, Vwa8, Wac, Wac-ps1, Wapl, Wasf1, Wasl, Wdr12, Wdr26, Wdr3, Wdr43, Wdr45, Wdr46, Wdr74, Wdr75, Wdr89, Wfdc21, Whamm, Whr1,
Wipi2, Wnk1, Wnt2, Wrnip1, Wtap, Wwc3, Xab2, Xiap, Xpa, Xpnpep2, Xpnpep3, Xpo4, Xpo5, Xpot, Xtbd1, Yars1, Yars2, Ybx3, Yeats4, Ypel5, Yrdc, Ythdf1, Ythdf2, Ywhab, Ywhag,
Yy1, Zbtb1, Zbtb7a, Zc3h15, Zcchc10, Zcchc14, Zdhhc17, Zdhhc23, Zdhhc7, Zfand2a, Zfand5, Zfas1, Zfat, Zfp148, Zfp180, Zfp36l1, Zfp385a, Zfp395, Zfp467, Zfp568, Zfp593, Zfp598, Zfp612, Zfp622, Zfp639,
Zfp655, Zfp664, Zfp703, Zfp706, Zfp758, Zfp764l1, Zfp770, Zfp771, Zfp874b, Zfp90, Zfp958l1, Zfr, Zfyve21, Zmym1, Zmym2, Zmynd11, Zmynd19, ZNF182, ZNF436, ZNF638, Zng1a, Znhit2, Znhit3, Znhit6, Znrd2,
Znrf1, Znrf2, Zpr1, Zranb2, Zrsr2-ps1, Zwint, Zyg11b, Zzz3
